Organism: Homo sapiens
Source: Harmonizome dataset LINCS L1000 CMAP Signatures of Differentially Expressed Genes for Small Molecules
Set type: small molecule perturbation
Association: gene-small molecule associations by differential expression of gene following small molecule perturbation
Measurement: gene expression by L1000 assay

Increased expression (21):
PTGDS CSTA GABRP TSC22D3 RARRES1 JADE2 MECOM SPINK1 MAGEA12 MAGEA3 HMG20B CXCL5 SLC26A2 STAB1 KRT17 CEBPA RXRA CCND2 MAGEA4 1060P11.3 MAGEA6

Decreased expression (44):
SULF1, COMP, FOSL1, MYC, RND3, EGR1, CCN1, STC2, TNFRSF11B, CEMIP, EGR3, GPRC5A, CAV2, DUSP4, KCNJ16, UGCG, DUSP5, SLC38A1, COL11A1, ELOVL5, CCND1, NTRK2, SOX4, PCP4, CCN2,
PIP, EREG, CAV1, CDC42EP3, TIPARP, CHMP2B, SGK1, KMO, THBS2, HDAC9, MAP1B, THBS1, IER3, ACOT9, RRM2, ALCAM, TUFT1, SCUBE2, AZGP1

Gene list: BRD-U60236422_WH-4-025_BT20_3_h_3.33_um
